# Methotrexate_NCI-H661

Organism: Homo sapiens
Source: Harmonizome dataset Tahoe Therapeutics Tahoe 100M Perturbation Atlas
Set type: drug perturbation
Association: gene-drug perturbation associations by differential expression of gene following drug perturbation
Measurement: gene expression by RNA-seq

Methotrexate perturbation in NCI-H661 cell line (Tahoe Therapeutics)

Increased expression (100):
NFKBIA, ZNF292, TRIO, HSP90AB1, SUPT5H, SPAG9, FNDC3B, NTM, COL11A1, KMT2C, WDR43, KDM3A, MB21D2, PICALM, PPP6R3, PRKAG2, KDM6A, APP, B4GALT5, SMURF2, HNRNPDL, PCBP2, ZFAND3, STRN3, HNRNPA2B1,
DST, FAM168A, WAC, CALR, SUCO, MARCHF6, SYNCRIP, MYH9, COL3A1, PUM1, POLR2B, CTNNA3, TNRC6A, TTC28, EIF3A, KMT2E, GSK3B, NAMPT, OLA1, EVI5, DSCAM, QKI, ZC3HAV1, PDGFC, PACSIN2,
USP12, UBR5, NPM1, CAMTA1, FOXG1, FMNL2, SPTBN1, RPS7, SRSF1, ATXN2, PTMA, PRAG1, ANKRD33B, SRRM1, HNRNPH1, FIP1L1, RPS18, DHFR, CCNY, HNRNPU, ZFP36, SNRNP200, TENT2, ENAH, DENND5A,
USP15, RBM33, RARS2, RABGEF1, KAT6A, FUBP1, BIRC6, USP9X, HBP1, BTAF1, TP53BP2, MEMO1, ANKRD11, MORF4L1, GSE1, ORAI2, HNRNPR, UBR4, UBP1, B3GALNT2, KCNQ5, SMG7, TMEM178B, USP3, NUP58

Decreased expression (100):
- VIM (vimentin)
- GAPDH (glyceraldehyde-3-phosphate dehydrogenase)
- PABPC1 (poly(A) binding protein cytoplasmic 1)
- TOP2A (DNA topoisomerase II alpha)
- RPS6 (ribosomal protein S6)
- NUCKS1 (nuclear casein kinase and cyclin dependent kinase substrate 1)
- TMSB10 (thymosin beta 10)
- RPS16 (ribosomal protein S16)
- ACTG1 (actin gamma 1)
- CADM2 (cell adhesion molecule 2)
- PFN1 (profilin 1)
- RPLP0 (ribosomal protein lateral stalk subunit P0)
- PCLO (piccolo presynaptic cytomatrix protein)
- MDK (midkine)
- RPL23 (ribosomal protein L23)
- CENPF (centromere protein F)
- RPS27A (ribosomal protein S27a)
- BACH2 (BACH transcriptional regulator 2)
- ERBB4 (erb-b2 receptor tyrosine kinase 4)
- RPLP1 (ribosomal protein lateral stalk subunit P1)
- CDH10 (cadherin 10)
- HSP90AA1 (heat shock protein 90 alpha family class A member 1)
- RPL35A (ribosomal protein L35a)
- HSPD1 (heat shock protein family D (Hsp60) member 1)
- TPT1 (tumor protein, translationally-controlled 1)
- SNX6 (sorting nexin 6)
- CDH6 (cadherin 6)
- HSP90B1 (heat shock protein 90 beta family member 1)
- ROBO1 (roundabout guidance receptor 1)
- PCDH9 (protocadherin 9)
- KPNB1 (karyopherin subunit beta 1)
- PDIA3 (protein disulfide isomerase family A member 3)
- BPTF (bromodomain PHD finger transcription factor)
- TUBA1B (tubulin alpha 1b)
- YWHAB (tyrosine 3-monooxygenase/tryptophan 5-monooxygenase activation protein beta)
- FTL (ferritin light chain)
- DEK (DEK proto-oncogene)
- NR2F1 (nuclear receptor subfamily 2 group F member 1)
- RPS8 (ribosomal protein S8)
- HMGB1 (high mobility group box 1)
- PHIP (PHIP subunit of CUL4-Ring ligase complex)
- PRKDC (protein kinase, DNA-activated, catalytic subunit)
- RPS19 (ribosomal protein S19)
- SLC38A2 (solute carrier family 38 member 2)
- RPL37 (ribosomal protein L37)
- RACK1 (receptor for activated C kinase 1)
- RPL30 (ribosomal protein L30)
- FN1 (fibronectin 1)
- MAP1LC3B (microtubule associated protein 1 light chain 3 beta)
- LOC102724023 (glutamine amidotransferase class 1 domain containing 3B)
- CDC42BPA (CDC42 binding protein kinase alpha)
- MAP1B (microtubule associated protein 1B)
- ANKRD12 (ankyrin repeat domain 12)
- RPS12 (ribosomal protein S12)
- YWHAZ (tyrosine 3-monooxygenase/tryptophan 5-monooxygenase activation protein zeta)
- MKI67 (marker of proliferation Ki-67)
- LMAN1 (lectin, mannose binding 1)
- JMJD1C (jumonji domain containing 1C)
- ITGAV (integrin subunit alpha V)
- MARCKS (myristoylated alanine rich protein kinase C substrate)
- PDE4D (phosphodiesterase 4D)
- S100A10 (S100 calcium binding protein A10)
- SLC25A5 (solute carrier family 25 member 5)
- CBX3 (chromobox 3)
- ARHGEF12 (Rho guanine nucleotide exchange factor 12)
- G2E3 (G2/M-phase specific E3 ubiquitin protein ligase)
- EXOC4 (exocyst complex component 4)
- RPL32 (ribosomal protein L32)
- RPS13 (ribosomal protein S13)
- RAD51B (RAD51 paralog B)
- TOMM20 (translocase of outer mitochondrial membrane 20)
- SEPTIN7 (septin 7)
- RPL11 (ribosomal protein L11)
- GBE1 (1,4-alpha-glucan branching enzyme 1)
- ARL6IP1 (ARL6 interacting reticulophagy regulator 1)
- MYL12B (myosin light chain 12B)
- CALM1 (calmodulin 1)
- TBC1D5 (TBC1 domain family member 5)
- ROCK2 (Rho associated coiled-coil containing protein kinase 2)
- RPLP2 (ribosomal protein lateral stalk subunit P2)
- MEIS2 (Meis homeobox 2)
- RPL34 (ribosomal protein L34)
- RPS24 (ribosomal protein S24)
- TOX (thymocyte selection associated high mobility group box)
- RALGAPA1 (Ral GTPase activating protein catalytic subunit alpha 1)
- GLO1 (glyoxalase I)
- SGO2 (shugoshin 2)
- NDRG1 (N-myc downstream regulated 1)
- CNRIP1 (cannabinoid receptor interacting protein 1)
- MRPS6 (mitochondrial ribosomal protein S6)
- NCAM2 (neural cell adhesion molecule 2)
- P4HB (prolyl 4-hydroxylase subunit beta)
- NRDC (nardilysin convertase)
- PRDX1 (peroxiredoxin 1)
- EIF4G2 (eukaryotic translation initiation factor 4 gamma 2)
- SF3B2 (splicing factor 3b subunit 2)
- HSPB1 (heat shock protein family B (small) member 1)
- RPS5 (ribosomal protein S5)
- ENO1 (enolase 1)
- UTRN (utrophin)
